Organism: Homo sapiens
Source: DSigDB
Evidence: expression signature from Connectivity Map microarrays

Up in HL60 cells (3):
- BCL2A1 (BCL2 related protein A1)
- PLOD2 (procollagen-lysine,2-oxoglutarate 5-dioxygenase 2)
- TMEM45A (transmembrane protein 45A)

Down in MCF7 cells (2):
HIRA SMG7

Up in MCF7 cells (1):
APP

Compound: cefoperazone
